Gene set: fenoprofen-2553
Species: Homo sapiens
Database: Harmonizome dataset CMAP Signatures of Differentially Expressed Genes for Small Molecules
Set type: small molecule perturbation
Association: gene-small molecule associations by differential expression of gene following small molecule perturbation
Measurement: gene expression by microarray

Increased expression (97):
- FOXD1 (forkhead box D1)
- PRSS3 (serine protease 3)
- SCN5A (sodium voltage-gated channel alpha subunit 5)
- GALNT3 (polypeptide N-acetylgalactosaminyltransferase 3)
- CBR3 (carbonyl reductase 3)
- MFAP3L (microfibril associated protein 3 like)
- GRIP2 (glutamate receptor interacting protein 2)
- RNF39 (ring finger protein 39)
- HS6ST1 (heparan sulfate 6-O-sulfotransferase 1)
- CACNG5 (calcium voltage-gated channel auxiliary subunit gamma 5)
- CRAT (carnitine O-acetyltransferase)
- ZNF484 (zinc finger protein 484)
- CLDN17 (claudin 17)
- PP14571
- TMEM59L (transmembrane protein 59 like)
- SYT5 (synaptotagmin 5)
- INO80D (INO80 complex subunit D)
- THSD7A (thrombospondin type 1 domain containing 7A)
- DDR1 (discoidin domain receptor tyrosine kinase 1)
- HTR1B (5-hydroxytryptamine receptor 1B)
- MRC2 (mannose receptor C-type 2)
- KCNK10 (potassium two pore domain channel subfamily K member 10)
- B3GALT2 (beta-1,3-galactosyltransferase 2)
- CD52 (CD52 molecule)
- FLJ11292
- PKD2L2 (polycystin 2 like 2, transient receptor potential cation channel)
- KLF12 (KLF transcription factor 12)
- KCNAB1 (potassium voltage-gated channel subfamily A regulatory beta subunit 1)
- HNF1B (HNF1 homeobox B)
- APBB1IP (amyloid beta precursor protein binding family B member 1 interacting protein)
- NOTCH3 (notch receptor 3)
- MIA2 (MIA SH3 domain ER export factor 2)
- LOX (lysyl oxidase)
- LZTS3 (leucine zipper tumor suppressor family member 3)
- USP29 (ubiquitin specific peptidase 29)
- SLC1A3 (solute carrier family 1 member 3)
- SLC35D2 (solute carrier family 35 member D2)
- PRKY (protein kinase Y-linked (pseudogene))
- SPN (sialophorin)
- PRM2 (protamine 2)
- SIGLEC8 (sialic acid binding Ig like lectin 8)
- PMCHL1 (pro-melanin concentrating hormone like 1 (pseudogene))
- CSNK1E (casein kinase 1 epsilon)
- ARHGEF26 (Rho guanine nucleotide exchange factor 26)
- SLC7A8 (solute carrier family 7 member 8)
- FHL1 (four and a half LIM domains 1)
- RAB40B (RAB40B, member RAS oncogene family)
- GNAS (GNAS complex locus)
- CCR4 (C-C motif chemokine receptor 4)
- PKLR (pyruvate kinase L/R)
- ABCC3 (ATP binding cassette subfamily C member 3)
- PYY (peptide YY)
- EPYC (epiphycan)
- ARNT (aryl hydrocarbon receptor nuclear translocator)
- ITGB5 (integrin subunit beta 5)
- CEACAM1 (CEA cell adhesion molecule 1)
- GUCY1B1 (guanylate cyclase 1 soluble subunit beta 1)
- DHRS12 (dehydrogenase/reductase 12)
- CLCN4 (Cl-/H+ antiporter 4)
- RPL13 (ribosomal protein L13)
- PRB1 (proline rich protein BstNI subfamily 1)
- SMURF1 (SMAD specific E3 ubiquitin protein ligase 1)
- ACSBG1 (acyl-CoA synthetase bubblegum family member 1)
- HAB1
- PDE12 (phosphodiesterase 12)
- MTSS1 (MTSS I-BAR domain containing 1)
- ELF5 (E74 like ETS transcription factor 5)
- ARC (activity regulated cytoskeleton associated protein)
- FLT1 (fms related receptor tyrosine kinase 1)
- IFITM1 (interferon induced transmembrane protein 1)
- EPB41L4A (erythrocyte membrane protein band 4.1 like 4A)
- ERBB2 (erb-b2 receptor tyrosine kinase 2)
- ALDH1B1 (aldehyde dehydrogenase 1 family member B1)
- G6PC2 (glucose-6-phosphatase catalytic subunit 2)
- IZUMO4 (IZUMO family member 4)
- KLRB1 (killer cell lectin like receptor B1)
- UGT2B15 (UDP glucuronosyltransferase family 2 member B15)
- IRF4 (interferon regulatory factor 4)
- CALCR (calcitonin receptor)
- FGL1 (fibrinogen like 1)
- GAD1 (glutamate decarboxylase 1)
- BIN1 (bridging integrator 1)
- RASAL2 (RAS protein activator like 2)
- PRAMEF11 (PRAME family member 11)
- INPP5J (inositol polyphosphate-5-phosphatase J)
- ZXDB (zinc finger X-linked duplicated B)
- MID1 (midline 1)
- C1QTNF1 (C1q and TNF related 1)
- NFKBIB (NFKB inhibitor beta)
- ABCA2 (ATP binding cassette subfamily A member 2)
- CDH6 (cadherin 6)
- ZNF407 (zinc finger protein 407)
- NR0B1 (nuclear receptor subfamily 0 group B member 1)
- GJA4 (gap junction protein alpha 4)
- KIR2DL1 (killer cell immunoglobulin like receptor, two Ig domains and long cytoplasmic tail 1)
- STAB2 (stabilin 2)
- PDGFB (platelet derived growth factor subunit B)

Decreased expression (98):
ABCC2 ADGRE2 ASH1L ATAT1 BBOF1 BCORL1 BTBD3 C11orf68 C3 CAMKMT CBX8 CCNT1 CDC37L1 CEP97 CHML CIRSR CLSPN CNKSR2 CORT CPSF7 CRISPLD2 CRYGC CTSO DDX31 EEF1AKMT3
EMSY ERO1B ETV6 FGF6 FHIT FOXN2 GABPA GABRA4 GNG3 GSTCD H1-4 H1-6 H2AC6 H2BC10 HDHD3 HSPA1L IGKV3-20 INPP4B ISG15 ITGA10 JMJD4 KDM7A KLHL36 LIN7A LINC00260
MINAR1 MMP9 MUM1 NAPG NPFFR1 NPM3 NRGN NT5E PARP16 PCNX4 PGPEP1 PHC1 PITX2 PLA2G15 POM121 POMZP3 PPM1H PPP1R3C PRICKLE3 PTGIR PWAR5 RAB11FIP1 RHBDF2 RNASEL RNF122
SKI SLC8B1 SNX15 SOX12 TAF15 TBCCD1 TEP1 THEM6 TMEM242 TNNT1 TRMT9B TRPV1 TSPYL2 TTBK2 UBXN6 VPS39 VWA1 XAB2 ZC2HC1A ZNF675 ZNF696 ZNF787 ZSCAN26
